Silenced gene: CETN2
Species: Homo sapiens
Database: CM4AI KOLF21J CRISPRi Gene Perturbation Atlas, Harmonizome

Up-regulated genes (494):
ABCC11, ABHD1, ABI2, ACAT2, ACLY, ACOT1, ACP3, ACP4, ACSL4, ACSS2, ACTA2, ADAM2, ADAM8, ADAMTS15, ADCY4, ADPRM, AKAP8L, AKR7A3, ANKRD65, ANP32B, AOAH, AP2M1, APBB3, APOC1, APOM,
ARL5C, ARMC7, ARRDC2, ARV1, ATP13A4, ATP2B3, ATP6V1D, BAD, BAHCC1, BCAS1, BCO2, BIN2, BLOC1S5, BMX, C16orf86, C1orf226, C20orf202, C2orf66, CACNA1G, CADM3, CAGE1, CALY, CAMLG, CAPN3, CARD6,
CASS4, CC2D2B, CCDC148, CCDC180, CCDC183, CCDC92, CCNB1IP1, CCNC, CCSER1, CD247, CD48, CD68, CDC42SE1, CDHR1, CDHR5, CDK10, CDK20, CDSN, CDYL, CEACAM20, CEP120, CERCAM, CFAP43, CFAP74, CHMP4B,
CHRNA10, CHRNB2, CIART, CIRBP, CISH, CLDN3, CLEC4C, CLN6, CLTB, CNGA4, CNTD1, CRYBB3, CRYGB, CS, CSAG3, CTNNA1, CTXN2, CYB5B, CYBRD1, CYP27B1, CYP51A1, DBI, DCAF7, DDX23, DDX60,
DEPP1, DERA, DGAT2, DHCR24, DHCR7, DHRS2, DHX32, DHX9, DMKN, DMPK, DNALI1, DOC2B, DPAGT1, DPP7, DRC11L, DRD3, DYNC1H1, EEF2KMT, EGR2, EHD2, ELF4, ELL3, ELOVL5, ELOVL6, ENPP3,
EPN3, ERFL, ERG28, ERICH6, ERO1A, ERVV-2, ESYT2, ETFBKMT, EWSR1, EXOC3, F11, F11R, FABP3, FABP7, FADS2, FAIM2, FAM107A, FAM167B, FANCD2, FCRLB, FDFT1, FGF21, FGFBP3, FKBP2, FNDC1,
FNDC11, FNDC9, FTL, FUNDC1, FUT9, GABRA4, GABRG1, GAD1, GARIN2, GART, GBP3, GDF5, GGT7, GIMAP5, GIPR, GJB1, GLRA1, GMPS, GOLGA6L7, GPALPP1, GPKOW, GPR20, GPRC6A, GRIN3B, GRM8,
GSC, GSG1, GSTM2, GZF1, GZMM, H4C12, HABP4, HES6, HJV, HMGCR, HMGCS1, HMOX1, HNRNPA1L2, HSD11B1L, HSD17B12, HSD17B8, IDH1, IDI1, IER5L, IGF1, IGSF23, IL34, IL9R, ILDR2, IMPG2,
INPP5F, INSIG1, IRX1, ITGA4, ITIH2, JSRP1, KCNH1, KCNH6, KCNS1, KCTD21, KDM6B, KHDC3L, KIAA1586, KIF1C, KIRREL1, KLF9, KLK13, KLK4, KLK8, KPNA6, KRTAP13-4, LAMA4, LAPTM4A, LAPTM4B, LARGE2,
LBHD1, LBP, LGI2, LHCGR, LHX1, LHX6, LILRB3, LIME1, LIMS2, LINGO3, LKAAEAR1, LMOD1, LMTK1, LONRF1, LRATD1, LRRC17, LRRC27, LRRC58, LRRC66, LRRD1, LRRIQ3, LYG1, LYPD1, MAGEA4, MAML2,
MAP1B, MAP1LC3B, MAP1LC3C, MBD4, MC1R, MEF2C, MEI1, MELTF, MEPCE, MESP2, METTL27, MGST1, MICAL2, MINAR1, MMS22L, MOB1A, MRPL53, MRPL54, MS4A14, MSMO1, MVD, MYL11, MYO18B, NAA16, NAGPA,
NANOGP8, NDN, NDOR1, NEURL1, NFRKB, NIPSNAP1, NIPSNAP2, NKX3-1, NLRP1, NME5, NPHS1, NPIPB15, NPIPB2, NR2E3, NR4A3, NRARP, NRG1, NSL1, NTAN1, NTMT2, NUP155, NUTM2B, NWD2, OCA2, ODAD1,
OR2B6, OR51M1, OTOGL, P2RX7, PAG1, PARVG, PATE2, PATL1, PCDHB15, PCDHGB5, PCSK4, PCSK9, PCYOX1, PDCD2L, PEG10, PEX11A, PEX11B, PFKFB4, PGA5, PGD, PGRMC1, PHYHIPL, PIK3C2B, PIK3IP1, PKIB,
PKP1, PLA2G5, PLAAT3, PLCXD3, PLEKHG4B, PLSCR2, PNLIPRP2, PNMA8C, PNMT, POTEF, PPP1R1B, PRAM1, PRLHR, PROSER2, PRPS2, PRR18, PRXL2A, PSMB4, PSMB6, PTGFRN, PTMS, PTRH1, PTTG1IP, PUS7L, PXMP2,
PYCR1, PYGO1, RAB5B, RABGGTA, RAG2, RAPGEF4, RCCD1, RDH11, RECQL, RFESD, RGCC, RHOBTB2, RHOXF2B, RLIM, RMI2, RNF8, RTBDN, RWDD1, RXFP1, S1PR1, SBK2, SC5D, SCD, SCML4, SDHB,
SEL1L, SEPTIN5, SERPINB8, SF1, SFRP4, SHBG, SHC4, SHE, SIAH3, SLC20A1, SLC25A1, SLC26A7, SLC27A1, SLC27A5, SLC29A2, SLC39A1, SLC39A3, SLC9D1, SMIM30, SNAP25, SNPH, SNX6, SOX10, SPCS3, SPHK1,
SPMIP11, SPMIP6, SPRN, SPX, SQLE, SREBF2, SRP54, ST8SIA4, STK16, STRADA, SULF2, SUMO4, SV2A, SV2C, SYNRG, SYTL5, TARS2, TBC1D12, TBC1D4, TBCEL, TCEAL9, TCEANC2, TCF24, TCF7, TCN2,
TEDC1, TEKT5, THBD, THBS3, TIAM2, TIGD5, TIMM10B, TIPRL, TLCD2, TLL1, TLR6, TM6SF1, TMEM100, TMEM134, TMEM147, TMEM161B, TMEM38B, TMEM41B, TMEM61, TMEM9, TMEM97, TMPRSS11D, TMPRSS7, TNFAIP6, TNFSF13,
TPM4, TRIM54, TRIM58, TRIP13, TRPC5OS, TSPAN10, TSPAN16, TSPO, TTBK1, TTC36, TUBA1A, TXNRD1, UCMA, UGGT2, ULBP3, USP2, USP50, USP7, UTP20, UTS2B, VAPA, VASN, VGLL4, VPREB3, VPS29,
WDR5B, WDTC1, WIPI1, WNT11, YTHDF3, YY2, ZDHHC23, ZEB1, ZNF143, ZNF160, ZNF280D, ZNF354B, ZNF404, ZNF439, ZNF536, ZNF750, ZNF816, ZNF823, ZSCAN22
